CPC006 SW620 6H-7b-cis-10.0
Homo sapiens, Enrichr library LINCS L1000 Chem Pert

Set type: genes differentially expressed after treatment with a drug or compound
Resource: https://clue.io/

Up-regulated or higher (73):
DBI, CLCNKB, ABI2, IPO9, PMM2, PPFIBP2, TRPM3, DICER1, CCHCR1, ARID4B, SPACA9, ITGB3, AUP1, ZNF329, ZRSR2, KIAA0894, TCP10L3, RABL6, MRPS16, ZZZ3, DNAH3, BTK, CYP2E1, PGAM1, ANXA2P1,
DTL, ZNF839, BSPRY, ZNHIT1, CXCR4, AKR1C3, FNBP1, SMC1A, TGM2, FN1, ANXA2P2, DUT, ABR, ZNF768, ZNF93, MELK, PPIA, ZP2, AGAP2, CACNB2, GUF1, HCK, TAX1BP1, HBS1L, ZNF84,
IL16, EIF4ENIF1, LHCGR, ARHGAP12, ZZEF1, GBE1, POLD4, PARD3, DLAT, POLR1HASP, PKP3, ZNRF4, EDEM1, ATP6V0E1, KDM5B, UBR5, PIGH, CCNA2, AKAP8L, SYNGR3, VAMP1, PTK2B, REEP5

Down-regulated or lower (41):
AAK1, ABCC8, AKIRIN2-AS1, AKR1A1, ALPG, AMPD1, ARFIP1, ASAP3, ASGR2, ATXN7L1, BAHCC1, BAIAP2, CACNG4, CBFA2T2, CDKN1C, CLTA, CXXC1, DHX29, DMD, DNTTIP2, EIF4B, EPHA7, ERBIN, FIRRM, FZD7,
GM2A, H3C11, IGFBP2, LOC644450, NOSIP, NR3C1, NR3C2, NRXN3, PPID, RALBP1, RPP38, SH3BP5, TGFB1, TOR1A, ZNF493, ZNF91
